Organism: Homo sapiens
Source: Enrichr library Sciplex Drug Perturbation Signatures 2025
Set type: genes differentially expressed after treatment with a drug or compound
Resource: https://jaspar.elixir.no/

Up-regulated or higher (498):
ABCF2, ACSM3, ACVR1, ADAM17, ADAMTS14, ADAMTS6, ADAMTSL4, ADCY8, ADD2, ADGRB3, ADGRL1, ADGRV1, ADNP, AFF1, AFF4, AGO1, AHCYL2, AIG1, AK2, AKAP12, ALDH1A2, ALKBH4, ALS2, AMOTL1, ANGPT1,
ANKRD12, ANO10, ANO6, APTX, ARFIP1, ARHGAP35, ARHGAP6, ARID4B, ARL8B, ATP11B, ATP1A4, ATP2C1, ATRX, BACH2, BBX, BCAS3, BCL2L1, BCR, BHLHE40, BLTP3A, BNIP3, BRD10, BRIP1, BTBD9, CA8,
CADM2, CALB1, CALN1, CALR, CALU, CAMKMT, CASS4, CATSPER2, CCDC138, CCDC7, CCDC88A, CCM2, CCND1, CCND3, CDC25C, CDK6, CELF2, CFAP161, CHCHD2, CHD1, CHD7, CLIP2, CLSTN1, CLTCL1, CNKSR3,
CNTN5, COP1, COPE, CORO1C, COX5B, COX6A1, CPED1, CR1L, CREB1, CREB3L2, CST3, CTNNB1, CTSB, CTSC, CTSH, CUL5, DCAF6, DCAF7, DDIT4, DENND4A, DGCR8, DGKH, DMD, DNAJC6, DNM1,
DOCK6, DOCK8, DPY19L1, DST, DYM, DYNC2I1, DYNLL1, ECE1, ECM1, EEF1A1, EGF, EGFL7, EIF2AK2, EIF2S2, EIF4B, ELAVL1, ELF2, ELOVL6, EMID1, ENKUR, ENO1, EPN2, ERC1, ESYT1, ETFDH,
EXOC4, EXOC6, EXOC6B, FADS2, FAM13A, FAM171A1, FAM184A, FAU, FBXL13, FBXW8, FCHSD2, FER, FHIT, FHOD1, FLNA, FLOT2, FNDC3B, FOXP1, FOXRED1, FTL, FYB1, GALNT15, GALNT6, GAPDH, GAPVD1,
GCNT2, GIGYF2, GLG1, GLTP, GMCL1, GMDS, GMPR, GNAQ, GNGT1, GOLGA2, GOLGA4, GORASP2, GPC5, GRB10, GTF2IRD1, GTPBP2, GTSF1, H2AC6, H3-3B, HBG1, HBG2, HDAC8, HDLBP, HELLS, HELZ,
HERC2, HERC4, HIP1, HIPK2, HLA-E, HM13, HMGA1, HMMR, HNRNPH1, HOMER1, HSP90AB1, HSPA5, IBTK, IL16, INTS11, INTS6L, IQGAP2, IQSEC2, IRF2BP2, ITM2C, JUN, JUP, KAZN, KDELR1, KHSRP,
KIF13A, KIF2A, KIFAP3, KLHL5, KRT10, KRT18, KRT8, KSR1, LAPTM4B, LARP4B, LIMS1, LMAN1, LOC112694756, LPGAT1, LRBA, LRP10, LRRC4B, LRRC61, LTBP1, LYZ, MACC1, MAN1A2, MAP3K2, MAP3K4, MAPRE2,
MBD5, MCU, MED12, MED13, MED13L, MEF2C, MEIS1, MELTF, MFGE8, MICALL2, MIGA1, MKLN1, MMS19, MORC2, MRPS18B, MRTFA, MTFR1, MYCBP2, MYLIP, MYO18B, MYO1D, MYO3B, N4BP2L2, NBEAL1, NCAPD2,
NCEH1, NCKAP1L, NCOA1, NDUFS5, NEBL, NEK7, NEK9, NES, NFATC3, NIPAL3, NLK, NUCB1, OCIAD1, OLA1, ORAI2, P4HA1, P4HB, PARD3B, PARG, PCDH9, PCED1B, PCSK6, PDLIM7, PGM3, PGPEP1,
PHACTR2, PHF21A, PHTF2, PIAS1, PICALM, PIK3CA, PLCL1, PLEC, PLEKHA5, PLXDC2, POLR3A, POTEF, POU6F2, PPIB, PPM1E, PPP1CB, PPP1R16B, PPP3CB, PRELID2, PRKCB, PRP4K, PRR11, PRRC2C, PSMB2, PSMC5,
PSME4, PSMF1, PTGES2, PTH2R, PTPRA, PTPRC, QKI, QTMAN, RAB14, RAB27A, RAB27B, RAB31, RAB3GAP1, RAB6A, RABGAP1L, RABL6, RACK1, RAD9A, RALA, RANBP9, RAP1A, RARS1, RBM47, RELN, RERG,
RFX2, RHAG, RIPOR3, RLF, RNASEH1, RNF145, RO60, RPL12, RPL15, RPL37, RPLP1, RPLP2, RPN2, RPS10, RPS11, RPS14, RPS21, RPS23, RPS24, RPS3, RPS6KC1, RPS8, RPS9, RREB1, RSF1,
RTN4, RUNX1, RUSC2, RYBP, RYR1, SAMD1, SAMD4A, SARS2, SASH1, SBF2, SCAMP2, SCG3, SCN9A, SDCCAG8, SEC11A, SEC16A, SEC22C, SEL1L3, SEPTIN6, SESN2, SET, SFTPA2, SGO2, SH3BGRL3, SH3PXD2B,
SIPA1L1, SIPA1L3, SLC10A7, SLC19A2, SLC20A1, SLC22A23, SLC25A12, SLC2A13, SLC30A7, SLC35F2, SLC43A3, SLC44A5, SLC5A3, SLC6A8, SLCO2B1, SMAP1, SMARCC2, SMC4, SMYD3, SNAP29, SND1, SNRPD2, SNX29, SORCS1, SPAG9,
SPC25, SPIRE1, SPPL2A, SQLE, SRPK1, SRPK2, SSB, SSBP3, SSR1, SSR2, STARD9, STIM1, STIM2, STK38, STT3B, STX5, STXBP5, SUCLG2, SUGCT, TACC1, TADA3, TAGLN2, TANC2, TARS1, TASP1,
TBC1D32, TBC1D5, TENT4B, THADA, THRAP3, THRB, THUMPD2, TIMP1, TJP2, TLK1, TLN1, TMED3, TMEM131, TMEM156, TMEM165, TMEM217, TMEM273, TMEM87B, TMSB10, TNNT1, TNRC6A, TOP2B, TOP6BL, TOX4, TRAM2,
TRIM28, TSPAN5, TTC3, TUBA1B, TUSC3, UBA1, UBAC1, UBB, UBC, UBE2G1, UBL4A, UBR1, UBR3, UBR5, UBXN7, UGGT1, UGGT2, UQCRQ, USP14, USP20, USP8, VAC14, VCL, VCP, VEZT,
VHL, VIRMA, VPS29, VWA8, VWDE, WDFY3, WDPCP, WDR44, WSCD2, YEATS2, ZBTB20, ZC3H13, ZER1, ZFPM2, ZFR, ZFYVE9, ZMYM4, ZNF254, ZNF280D, ZNF346, ZNF586, ZNF652, ZNF804A

Down-regulated or lower (499):
PTDSS2 ASH1L LYN WASF2 RTN3 OGDH ZNF367 DESI2 DNM2 TNPO2 PUM2 DIP2A FBXO34 PPP6R3 STX12 IGF2BP1 CCT5 BAZ1A ERP44 ATP5F1C GLYR1 PEX26 OSBPL8 SYNRG SF3A3
CYRIB TNPO3 DLGAP3 MLXIP MOB1B SMARCA2 TAPBP MSI2 PPP6R2 GMPS FAM117A RSRC1 SLC16A1 GNPDA1 NKTR CHEK2 TSC22D2 PHF20 KIDINS220 ZNF280B IQGAP1 CAPN7 DNAJB6 UCHL5 PLIN4
BRCA1 MZF1 UBE4B KIAA1958 JMJD1C CBFB UPF2 CENPP MYO9A RBMX CDR2 SMG6 MPZL1 RANBP2 MARF1 IMMP2L USP32 TBCA TJP1 SCAF8 DNAJC7 PARN CSTPP1 SMARCA4 USP33
RNASE1 TXNRD1 UBN1 BDP1 DCHS2 ZFYVE28 PDE7A ABHD18 USP15 RC3H1 ATG10 ZFC3H1 SLC35E2B EEF2K ST3GAL2 CHCHD10 DLK1 HPCAL1 EIF2S3 CEP350 POM121C SRRM1 UBE2K CHCHD3 NR2C2
ARL15 RCC1 NFAT5 PITPNB CARS1 CEP192 SELENOI FRYL ETF1 ATP6V0D1 SRRM2 SMC1A HSPB1 GABRG3 UBE2E1 PRPF40A DNAJC5 SUPT6H RBM14-RBM4 BRD4 YTHDF3 CDC42BPA TTLL12 MAP4 NCAPG2
ACACA CDK12 VPS13D ITFG1 SMURF1 PRMT7 ATP2B1 BRAT1 SMAP2 NUP214 ZNF518A GPBP1 CEP85L PPP2R2A WRN CBFA2T3 GSE1 RMND1 KNL1 EXT2 BCAP29 CENPF SCAND3 DNAJC1 NFE2L2
XRCC4 NUFIP2 MOB3B FASTKD1 RBM6 RPS19 NETO2 CREBBP GNA12 KNOP1 PDE8A PARVB TTC28 ZFAND3 CCT3 SCARB1 RAB10 NMU SGMS1 TIAM2 HS2ST1 BMPR2 RPS29 ATP6V0E1 SPG11
SLC38A2 GCN1 RABEPK ANKRD11 BLTP1 ATF5 DOCK11 LUC7L3 NADK BPTF AKAP9 TFDP2 KDM2A TNRC6B ZC3H4 OXA1L HNRNPF AGAP1 RFWD3 CUL1 PKN2 GTF3C2 CANX PRRC2B GIT2
PTPN7 ELOVL5 RABEP1 KANSL1 TYW1 PANK3 MARK3 UBA2 KDM5B PRKDC CDKAL1 MBNL1 DENND1A DHX36 SLC35F5 SENP5 ATP2A2 WIPF2 MIMS1 FAM193A FBXW7 CCSER2 LCORL JAK2 USP25
RCOR1 SIRAL2 RNGTT ADARB1 URB2 MRPL3 MAST2 SMAD3 PIGU NRIP1 AUH MTHFD1L TRIM24 ACTN4 PRAME ARHGAP21 SLC25A36 LRRC8B SPIDR SLC25A25 RBL1 RORA ASAP1 YIPF6 WDR27
ISG20L2 SAMSN1 SBNO1 KIF18B ST3GAL3 RNF217 EYA3 USP42 TGFB1 ASCC2 TPT1 TBL1X ACTR3C PTK2 ZYG11A POLA1 NOP58 KHDRBS1 STK24 MARCHF3 LRIG1 ZMYND8 MACROD1 AP2B1 TRIM56
MAP2K1 GTF2E2 NUP153 MACF1 ZBTB35 PUS7 SKP1 NUP107 TPR MAP3K5 CCNL2 SENP1 YY1 ABCC4 BCOR TMOD3 RUFY1 PRKCA ZNF644 AK1 KMT5B KIAA0232 UQCRH MAGT1 DNMT3B
ENSA TNPO1 PHACTR4 UBAP2 ACTR2 NR2C1 ABCC1 MUSK CRKL RNF149 CAPRIN1 VKORC1L1 ANKRD27 CSE1L PTBP3 USP34 SIK3 FLNB KLHDC10 TAOK3 PCM1 IQCB1 DNAJC2 TENT2 SSH2
ZNRF3 DENND4C RPL22 NAA15 ZEB2 VPS53 TRAPPC8 UBE2R2 STT3A FGD6 CCAR1 HMGCS1 HNRNPU UTP4 R3HDM2 MDH2 ASL HNRNPD STON2 NPM1 BRAF PTBP2 SLC25A2 MELK NSD1
RNASE3 RNF157 LRPPRC CMIP HUWE1 KPNB1 CSPP1 GSTCD HP1BP3 UBE2G2 CD59 RICTOR ANTXR2 ZNF277 MEIOB INTS9 BLTP2 DCAKD NR3C1 SNX5 CREB5 MTOR SLC38A1 FAF1 CUL3
PHF12 SNX13 GATAD2B LIN28B STAM DNA2 RHEB CTDSPL2 KCMF1 PPP2R5C CHAF1A HIPK3 NCOA3 FXR1 ZNF124 TOMM6 NCOA4 EIF2B3 LAPTM5 LNPEP DNAJC9 GDA MAPK14 CLASP1 GALNT1
COMT RHOT1 RSL24D1 STAU1 ATXN2 U2SURP RBBP4 METTL16 SEMA3A CRK TMEM135 SZRD1 YJU2B NOL11 KIF2C GATAD2A SETX MCM3AP IGF2BP3 NFX1 EP400 ZNF638 NSMCE2 HNRNPA2B1 MDN1
RNF4 SLC3A2 NUP210 CCDC137 DLG1 FOXK1 TRAF3 MYH9 PFDN2 HNRNPM ARIH2 RPL30 SMARCC1 CEBPZ PLCD1 EFTUD2 WT1 CWF19L2 ATF7IP2 YES1 ZCCHC7 KLHL22 SLC6A6 PRKAR2B HECTD4
CHD4 CUX1 USP40 NNT HNRNPC EPC2 SLC25A16 TTC27 PXDN SMG1 ESYT2 AGO3 FANCD2 TNKS2 LRIF1 DHDDS DDI2 GART TAF15 PIF1 FDPS DGCR2 LARS2 NEK1 NFIA
PARP1 AFDN POM121 MACROH2A1 BAZ2B TRPC4AP NT5C3A PABPC1 RBM19 SON CLPTM1 LUZP1 TET1 PPP2CB XKR3 FUBP3 ARHGAP11B LDLR SECISBP2L SCAI WDR70 SCD SMIM44 DDX50

Set: K562 TUBASTATIN A HCL 10UM 24H
